# LJP005 MCF10A 3H-linsitinib-10

Organism: Homo sapiens
Source: Enrichr library LINCS L1000 Chem Pert
Set type: genes differentially expressed after treatment with a drug or compound
Resource: https://clue.io/

Up-regulated or higher (34):
APH1A APOD CDKN1B CTSZ CXCL13 DEPP1 DLK1 DPYSL2 DSP EGFR FHL1 FKBP5 FOLR1 GSN IGF1R KIF14 KLF2 KLF4 LIMCH1 MAOB MEF2C NIBAN1 PAPSS2 PERP RBPMS
SULF1 SYNE2 TACC2 TCF4 TFPI TLE1 TMT1A TSC22D3 WNT5A

Down-regulated or lower (31):
ALDH1A1, ANPEP, BCL2A1, CEACAM6, CEACAM8, CTSG, DEFA4, EGR2, EGR3, FOSL1, HBB, HBD, HMOX1, HOXB2, INSIG1, ITGB1BP1, LDLR, LEF1, LTF, MCAM, MSMO1, MSX1, NPY1R, ODC1, RBKS,
RPIA, S100A12, SATB1, SLC4A4, SNX11, SORD
